(+)-chelidonine-5760
Homo sapiens, Harmonizome dataset CMAP Signatures of Differentially Expressed Genes for Small Molecules

Set type: small molecule perturbation
Association: gene-small molecule associations by differential expression of gene following small molecule perturbation
Measurement: gene expression by microarray

Increased expression (98):
- RUNX1 (RUNX family transcription factor 1)
- PAWR (pro-apoptotic WT1 regulator)
- HBEGF (heparin binding EGF like growth factor)
- RRH (retinal pigment epithelium-derived rhodopsin homolog)
- EGR2 (early growth response 2)
- INPP4A (inositol polyphosphate-4-phosphatase type I A)
- AAGAB (alpha and gamma adaptin binding protein)
- PRDM14 (PR/SET domain 14)
- KANSL1L (KAT8 regulatory NSL complex subunit 1 like)
- INSR (insulin receptor)
- CLCN7 (Cl-/H+ antiporter 7)
- HEYL (hes related family bHLH transcription factor with YRPW motif like)
- HEG1 (heart development protein with EGF like domains 1)
- STUM (stum, mechanosensory transduction mediator homolog)
- SLC15A1 (solute carrier family 15 member 1)
- RGS12 (regulator of G protein signaling 12)
- SYT17 (synaptotagmin 17)
- PTPRR (protein tyrosine phosphatase receptor type R)
- FNDC3A (fibronectin type III domain containing 3A)
- DNMT3A (DNA methyltransferase 3 alpha)
- ARMC8 (armadillo repeat containing 8)
- ATAD5 (ATPase family AAA domain containing 5)
- C1QB (complement C1q B chain)
- SLC7A8 (solute carrier family 7 member 8)
- GABRA2 (gamma-aminobutyric acid type A receptor subunit alpha2)
- RNASEL (ribonuclease L)
- MTCL2 (microtubule crosslinking factor 2)
- TSPAN9 (tetraspanin 9)
- KLRD1 (killer cell lectin like receptor D1)
- PPARD (peroxisome proliferator activated receptor delta)
- ATF7IP2 (activating transcription factor 7 interacting protein 2)
- KRT6A (keratin 6A)
- DNAJB12 (DnaJ heat shock protein family (Hsp40) member B12)
- CRMP1 (collapsin response mediator protein 1)
- DUSP1 (dual specificity phosphatase 1)
- GRIA3 (glutamate ionotropic receptor AMPA type subunit 3)
- CLDN1 (claudin 1)
- CXCL8 (C-X-C motif chemokine ligand 8)
- PDE12 (phosphodiesterase 12)
- MED16 (mediator complex subunit 16)
- U2SURP (U2 snRNP associated SURP domain containing)
- APP (amyloid beta precursor protein)
- JAK2 (Janus kinase 2)
- TGFA (transforming growth factor alpha)
- MLLT3 (MLLT3 super elongation complex subunit)
- HSPA4L (heat shock protein family A (Hsp70) member 4 like)
- PDCD2 (programmed cell death 2)
- HOXB3 (homeobox B3)
- LCOR (ligand dependent nuclear receptor corepressor)
- CROCC (ciliary rootlet coiled-coil, rootletin)
- CDHR2 (cadherin related family member 2)
- COPS8 (COP9 signalosome subunit 8)
- PLEKHG3 (pleckstrin homology and RhoGEF domain containing G3)
- AKAP5 (A-kinase anchoring protein 5)
- NUP210 (nucleoporin 210)
- KRT34 (keratin 34)
- MDM2 (MDM2 proto-oncogene)
- ST3GAL5 (ST3 beta-galactoside alpha-2,3-sialyltransferase 5)
- CCN1 (cellular communication network factor 1)
- MCF2L (MCF.2 cell line derived transforming sequence like)
- NF1 (neurofibromin 1)
- GART (phosphoribosylglycinamide formyltransferase, phosphoribosylglycinamide synthetase, phosphoribosylaminoimidazole synthetase)
- SEMA5A (semaphorin 5A)
- EIF4G3 (eukaryotic translation initiation factor 4 gamma 3)
- KIAA0319L (KIAA0319 like)
- SMC1A (structural maintenance of chromosomes 1A)
- CDH10 (cadherin 10)
- MRTFA (myocardin related transcription factor A)
- TGFB2 (transforming growth factor beta 2)
- ALOX5AP (arachidonate 5-lipoxygenase activating protein)
- CA5B (carbonic anhydrase 5B)
- FGF5 (fibroblast growth factor 5)
- SOCS3 (suppressor of cytokine signaling 3)
- GBP1 (guanylate binding protein 1)
- PCOTH (prostate and testis expressed opposite C1QTNF9B and MIPEP)
- HSPA6 (heat shock protein family A (Hsp70) member 6)
- RBMS2 (RNA binding motif single stranded interacting protein 2)
- DNAI2 (dynein axonemal intermediate chain 2)
- PEX7 (peroxisomal biogenesis factor 7)
- PTPRJ (protein tyrosine phosphatase receptor type J)
- ADD2 (adducin 2)
- SLIT1 (slit guidance ligand 1)
- MINDY3 (MINDY lysine 48 deubiquitinase 3)
- TTC39A (tetratricopeptide repeat domain 39A)
- SAFB (scaffold attachment factor B)
- ZFX (zinc finger protein X-linked)
- PLXNC1 (plexin C1)
- SNAP23 (synaptosome associated protein 23)
- BLTP1 (bridge-like lipid transfer protein family member 1)
- ZER1 (zyg-11 related cell cycle regulator)
- PTPN11 (protein tyrosine phosphatase non-receptor type 11)
- MGAT3 (beta-1,4-mannosyl-glycoprotein 4-beta-N-acetylglucosaminyltransferase)
- JUND (JunD proto-oncogene, AP-1 transcription factor subunit)
- GK3 (glycerol kinase 3)
- ING4 (inhibitor of growth family member 4)
- SLC18A2 (solute carrier family 18 member A2)
- RABEP1 (rabaptin, RAB GTPase binding effector protein 1)
- PTGDR2 (prostaglandin D2 receptor 2)

Decreased expression (100):
ADAM23, AGPAT4, ALPK1, ANKRD13C-DT, ANP32A-IT1, ARHGAP22, ASAP1-IT1, ASIC3, ATP8B1, C1orf56, CDADC1, CDK3, CEMIP, CENPO, CPEB1, CRISPLD2, CRY2, CRYBA2, CYP2B7P, DHX35, DRP2, DSPP, EDEM1, EFNB1, EHMT1,
ERN2, FAM186A, FAM50B, FBXW12, FGL1, GABRB2, GJA9, GLB1L2, GLS2, GNG3, GRM6, GTF2H2B, GUCY1B2, H1-3, H2AC25, H2AC6, H2BC10, H2BC21, H2BC8, H3C3, HIRA, HLA-DPB1, HOXA6, HOXB5, HOXC5,
IFIT3, IL1RAPL2, KCTD17, KRT9, LPAR3, LRRC17, LRRC61, LYPD3, MAGEH1, MAGI1, MRNIP, MYLIP, MYOZ3, NDP, NOD1, NPFFR1, NPHS2, NT5M, NTSR1, NYNRIN, ODF2, PBX3, PCOLCE, PENK, PLAAT4,
PLAG1, POM121, PRAMEF11, PRR7, SCARA3, SCGB2A2, SCN10A, SCN1B, SETD6, SLC5A2, SULT1B1, TAOK1, TUBA1A, TUBA3D, TUBA4A, TUBB, TUBB2B, TUBB3, TXK, WDR62, WFDC2, ZFHX2, ZNF253, ZNF276, ZNF668
